# Pasireotide (acetate)_SHP-77

Organism: Homo sapiens
Source: Harmonizome dataset Tahoe Therapeutics Tahoe 100M Perturbation Atlas
Set type: drug perturbation
Association: gene-drug perturbation associations by differential expression of gene following drug perturbation
Measurement: gene expression by RNA-seq

Pasireotide (acetate) perturbation in SHP-77 cell line (Tahoe Therapeutics)

Increased expression (100):
PDE10A SGIP1 SNAP25 ADARB2 NRG1 GPC6 SMYD3 STC1 NR3C1 RIMS2 NALF1 DOCK5 STAT1 ENO1 NBEA STXBP5 GRIK1 NCKAP5 PCSK1 MYCBP2 CNKSR3 SMOC1 CPE TOX AP1S3
ST18 KIF26B SCG2 CAMK1D PITPNC1 FNDC3A IGFBP2 SNTG1 IGFBP5 MCTP1 PELI2 CHGB NDRG1 RORA RIGI MCL1 MDGA2 VGF INHBA GBE1 ASIC2 NAV2 ASPH RNF213 PLCB1
MX2 ARFGEF3 SVIL EPHA6 TPM3 ESRRG PTCHD4 GPC5 DGKD TMSB4X ARHGAP26 RIT2 FAM13A EFNA5 PRKDC TANC2 PLSCR1 SASH1 SMC1A AOPEP MYH9 HUWE1 ERRFI1 BACE2 TXNRD1
FGF14 HMGB3 NKAIN2 KTN1 TENT5A COL22A1 OAS3 PPARGC1A KCNMB3 GNG4 SDK1 NAV1 HSPA9 TRIM9 LIMCH1 MT2A CACNA1A EIF2AK2 PARP14 PARM1 SIK2 LSAMP SP100 ADAR NELL1

Decreased expression (100):
PTMA, TOP2A, HSP90AA1, CENPF, TENM1, G2E3, NIPBL, FTL, NUF2, XPO1, TPX2, MIS18BP1, SGO2, RAD21, MKI67, CKAP5, EIF4A1, PRC1, KNL1, NAMPT, HMGB2, WSB1, TTK, TRA2A, NKTR,
ECT2, KIF14, NCOR1, CENPE, RPL23, GAS2L3, PGAP1, CDCA2, TRIO, DLGAP5, ARL6IP1, RPS21, HNRNPH1, RPS27A, NUSAP1, AGMO, RPL35A, SPTBN1, TPST1, DDX5, CALCA, JAM3, HNRNPL, FCHSD2, CEP152,
TUBB, TPT1, AFF1, KDM3A, RPLP0, SNAPC3, BUB1, KIF4A, HP1BP3, SLC5A3, ANLN, HNRNPA2B1, UBR5, SLC35F4, FAM162A, RPLP1, EZH2, FOXC1, HSPA5, RPL26, DEK, ATP5F1E, PBK, KMT2E, SCD,
PHIP, PRR11, OGA, INTS6, DCAF7, NFIA, NPEPPS, SMC4, EIF3E, CAMTA1, FUS, CA8, RPS24, RPL32, DIAPH3, H1-0, WAC, S100A9, HSPH1, CMSS1, CTNNA1, WDR45B, BUB1B, FHIP1A, KIF2C
